# Glycyrrhizic acid_RKO

Organism: Homo sapiens
Source: Harmonizome dataset Tahoe Therapeutics Tahoe 100M Perturbation Atlas
Set type: drug perturbation
Association: gene-drug perturbation associations by differential expression of gene following drug perturbation
Measurement: gene expression by RNA-seq

Glycyrrhizic acid perturbation in RKO cell line (Tahoe Therapeutics)

Increased expression (100):
SMURF2, EEF1G, EEF2, PABPC1, LAMB3, ERO1A, PTK2, ITGB1, NUP58, PGK1, IGF2BP2, RAD21, PSME4, ZFAND3, ATP13A3, PPP2R2A, STC1, UBA6, USP3, ADAM17, ELL2, UBR5, TXNRD1, TPD52, RB1CC1,
RASA2, PRRC2B, ZNF292, PKM, WDR43, USP9X, MKLN1, MAST4, CNOT2, FOXJ3, WAC, NCKAP1, NFKBIZ, PUM2, TRPC4AP, MAP4K5, CLTC, BIRC6, SREK1, COG5, SRPK2, ACTR3, OGA, ZEB1, SNX9,
PRKRIP1, CDK17, ARFGEF3, BTAF1, RPL4, TM9SF3, RLF, FLNA, ZMYM2, CCNL1, TRIO, ARID2, NBAS, NFAT5, ANXA5, C1orf52, ADAM9, FUBP3, BRAF, EIF4B, YTHDF3, UBE3A, RNF19A, AFF4, YEATS2,
TOP1, RBM33, SBF2, RTN4, GOLGA4, SERPINE1, BRWD3, FRS2, BHLHE40, CDC73, FAR1, PALS2, KDM6A, PDIA3, G2E3, KDM3A, MDM2, CD68, CELF1, SCAF11, NSMAF, CAMTA1, CAPRIN1, LMAN1, CALU

Decreased expression (100):
SEMA3A FRMD6 ZNF438 NABP1 ABL2 HMGA2 ARHGAP22 MT2A IMMP2L SP100 INTS6 IFI16 ZSWIM6 ADAMTS6 ASPH NAV3 HDAC9 TMSB10 MTAP MCTP1 RPS6 EXT1 FHIT WNT2B TPT1
GFPT2 RAD51B BNC2 FTL RPS8 DGKI AHNAK EIF4G3 PITPNC1 SUPT3H MYRFL NAV2 RPS3 MSH4 MMAB AEBP2 RPL7A HERC4 HSP90AA1 PTPRG SLC38A2 RPS19 GBE1 HNRNPA2B1 DST
RCOR1 EFNB2 RPLP1 HSP90B1 ZC3H12B SGMS2 ALCAM SAMD4A RPS12 EEF1D DDR2 DIAPH2 HSP90AB1 ANK2 TIAM2 RPS29 RPL34 COL27A1 RPS24 DENND1A RASAL2 CAST STAU2 EGR1 RPLP2
PLSCR1 RPL5 SLC9A1 SLC20A2 RPL31 EXOC4 SIPA1L1 AKAP12 KCNMB4 EIF2AK2 CDKL1 CCDC91 DDAH1 GALNT18 RPS23 RPL36 MTHFD2L RIGI AKAP9 RAB7A LRMDA RPS27A TRIM44 ITPR1 HDAC4
